Set: CPC006 A673 6H-perhexiline maleate-10.0
Species: Homo sapiens
Database: Enrichr library LINCS L1000 Chem Pert
Set type: genes differentially expressed after treatment with a drug or compound
Resource: https://clue.io/

Up-regulated or higher (61):
- GNB5 (G protein subunit beta 5)
- DSP (desmoplakin)
- C6orf47 (chromosome 6 open reading frame 47)
- HOMER2 (homer scaffold protein 2)
- ASMT (acetylserotonin O-methyltransferase)
- SPATA6 (spermatogenesis associated 6)
- GZMK (granzyme K)
- AP2S1 (adaptor related protein complex 2 subunit sigma 1)
- NAXD (NAD(P)HX dehydratase)
- CYP51A1 (cytochrome P450 family 51 subfamily A member 1)
- MAB21L1 (mab-21 like 1)
- NUP93 (nucleoporin 93)
- FXYD3 (FXYD domain containing ion transport regulator 3)
- ARIH1 (ariadne RBR E3 ubiquitin protein ligase 1)
- IGHM (immunoglobulin heavy constant mu)
- C2CD5 (C2 calcium dependent domain containing 5)
- AGAP2 (ArfGAP with GTPase domain, ankyrin repeat and PH domain 2)
- SPINK2 (serine peptidase inhibitor Kazal type 2)
- IL1R1 (interleukin 1 receptor type 1)
- BMP7 (bone morphogenetic protein 7)
- ATP6V0E1 (ATPase H+ transporting V0 subunit e1)
- CBFA2T2 (CBFA2/RUNX1 partner transcriptional co-repressor 2)
- PSMB10 (proteasome 20S subunit beta 10)
- SLC22A1 (solute carrier family 22 member 1)
- LOC220594
- NIPSNAP1 (nipsnap homolog 1)
- CLTA (clathrin light chain A)
- APOBEC3A (apolipoprotein B mRNA editing enzyme catalytic subunit 3A)
- ZWILCH (zwilch kinetochore protein)
- EP400 (E1A binding protein p400)
- ELK4 (ETS transcription factor ELK4)
- PPCDC (phosphopantothenoylcysteine decarboxylase)
- RPA1 (replication protein A1)
- ADSL (adenylosuccinate lyase)
- DLGAP4 (DLG associated protein 4)
- GHRHR (growth hormone releasing hormone receptor)
- UTP25 (UTP25 small subunit processome component)
- CIZ1 (CDKN1A interacting zinc finger protein 1)
- DLGAP1 (DLG associated protein 1)
- DGCR11 (DiGeorge syndrome critical region gene 11)
- CHRDL1 (chordin like 1)
- NOTCH1 (notch receptor 1)
- CR2 (complement C3d receptor 2)
- UTP14A (UTP14A small subunit processome component)
- ARHGAP28 (Rho GTPase activating protein 28)
- PRPF4 (pre-mRNA splicing tri-snRNP complex factor PRPF4)
- CCNB1 (cyclin B1)
- SLC27A3 (solute carrier family 27 member 3)
- CLEC4A (C-type lectin domain family 4 member A)
- CLPX (caseinolytic mitochondrial matrix peptidase chaperone subunit X)
- SLC3A2 (solute carrier family 3 member 2)
- CACYBP (calcyclin binding protein)
- BATF (basic leucine zipper ATF-like transcription factor)
- DSG2 (desmoglein 2)
- BTF3P11 (basic transcription factor 3 pseudogene 11)
- CA12 (carbonic anhydrase 12)
- EPOR (erythropoietin receptor)
- ADH5 (alcohol dehydrogenase 5 (class III), chi polypeptide)
- CYP1A2 (cytochrome P450 family 1 subfamily A member 2)
- KHSRP (KH-type splicing regulatory protein)
- SRC (SRC proto-oncogene, non-receptor tyrosine kinase)

Down-regulated or lower (37):
EHMT1 BECN1 CDV3 CCDC25 GCAT HLA-DRB6 IVD OR10J1 CDY1 IL13RA1 ABCA6 FAT1 DCAF8 CD44 ACAT2 CIB2 CCL5 APOOL TBC1D15 ENDOU CDC25B AGPAT4 ALDH3A1 TRAPPC3 KEAP1
AP2S1 AVL9 BIRC3 ALDH3A2 DARS1 BTNL3 H2AC11 ABCA5 C6orf62 ACTL8 DDX19A HNRNPL
